Gene set: CRCGN016_MCF10A.WT.HP_24H:N16
Species: Homo sapiens
Database: Harmonizome dataset Carcinogenome Chemical Perturbation Carcinogenicity Signatures
Description: vinylidene chloride 105.29 um perturbation at 24 h in MCF10A.WT.HP (Carcinogenome)
Set type: small molecule perturbation
Association: gene-small molecule perturbation associations by differential expression of gene following small molecule perturbation
Measurement: gene expression by L1000 assay

Increased expression (31):
- CASP2 (caspase 2)
- TBX2 (T-box transcription factor 2)
- HBA1 (hemoglobin subunit alpha 1)
- ACAA1 (acetyl-CoA acyltransferase 1)
- SSR3 (signal sequence receptor subunit 3)
- RELB (RELB proto-oncogene, NF-kB subunit)
- OLFML2B (olfactomedin like 2B)
- YEATS2 (YEATS domain containing 2)
- MTA2 (metastasis associated 1 family member 2)
- DNASE1L3 (deoxyribonuclease 1L3)
- AGR2 (anterior gradient 2, protein disulphide isomerase family member)
- HNRNPL (heterogeneous nuclear ribonucleoprotein L)
- LY75-CD302 (LY75-CD302 readthrough)
- PRL (prolactin)
- STAT2 (signal transducer and activator of transcription 2)
- DNAJC7 (DnaJ heat shock protein family (Hsp40) member C7)
- CCDC91 (coiled-coil domain containing 91)
- YAF2 (YY1 associated factor 2)
- FCN3 (ficolin 3)
- RFWD3 (ring finger and WD repeat domain 3)
- IRAK4 (interleukin 1 receptor associated kinase 4)
- ABCA3 (ATP binding cassette subfamily A member 3)
- PSMD7 (proteasome 26S subunit, non-ATPase 7)
- OSTF1 (osteoclast stimulating factor 1)
- PLEKHA2 (pleckstrin homology domain containing A2)
- MAN1C1 (mannosidase alpha class 1C member 1)
- RNF125 (ring finger protein 125)
- WDR76 (WD repeat domain 76)
- SLC25A13 (solute carrier family 25 member 13)
- ZNF451 (zinc finger protein 451)
- STAMBP (STAM binding protein)

Decreased expression (14):
HMG20B, IARS2, MAPKAPK3, PCCB, GDF15, G3BP1, CANT1, HTRA1, TMEM115, PPIC, IFRD2, MUC6, FLRT2, MAGI1
